# RTI-55

Organism: Homo sapiens
Source: Harmonizome dataset LINCS L1000 CMAP Chemical Perturbation Consensus Signatures
Set type: small molecule perturbation
Association: gene-small molecule associations by differential expression of gene following small molecule perturbation
Measurement: gene expression by L1000 assay

Increased expression (5):
NFKB2 ADGRE5 CEBPA SMARCD2 PLEKHA8P1

Decreased expression (5):
- ARPP19 (cAMP regulated phosphoprotein 19)
- SHC1 (SHC adaptor protein 1)
- ACAT2 (acetyl-CoA acetyltransferase 2)
- RNH1 (ribonuclease/angiogenin inhibitor 1)
- ITGAE (integrin subunit alpha E)
